# CRCGN016_MCF10A.TP53.M_24H:G15

Organism: Homo sapiens
Source: Harmonizome dataset Carcinogenome Chemical Perturbation Carcinogenicity Signatures
Set type: small molecule perturbation
Association: gene-small molecule perturbation associations by differential expression of gene following small molecule perturbation
Measurement: gene expression by L1000 assay

tanespimycin 1.11 um perturbation at 24 h in MCF10A.TP53.M (Carcinogenome)

Increased expression (1000):
FOXO4, HSPA1A, P4HA2, NANOS3, DNAJB2, PTPN6, NCK2, NUDT9, PIK3R3, SYF2, DSG2, LRP10, LPGAT1, TM9SF2, ST6GALNAC2, NUCB2, GOLGB1, TMEM59, CIRSR, GCC2, BAZ2B, TMEM50A, ULK1, CNRIP1, DECR1,
PRCP, PHIP, WIF1, ECH1, CADM1, HOXA5, ANKMY2, GABARAP, MSRA, HMOX1, CCDC28A, HSPA1B, TM9SF3, ST13, SQSTM1, GRN, PROS1, ABHD4, IGF2R, ACTMAP, VAV3, PLXNB2, UFC1, PKIG, S100A4,
CALCOCO1, ORAI3, PDCD4, ATP6AP1, CASP7, PDLIM1, CLN3, IGFBP3, PHF21A, DDB2, SARAF, HERC1, KIAA0232, PNRC1, ATG2A, AGR2, PDXDC1, CDIPT, QPRT, VPS39, CEBPA, LOC122526780, HBA1, SRP14, ARHGAP17,
PSG2, TRAK2, FAT1, NR3C1, TIMP2, USP9X, NBR1, ZNF384, LRRC41, FAM13B, MAN2B2, ITFG1, TFAP2C, INTS3, FBXW4, PPME1, RAB17, CTSA, HSPA8, ERBB3, CCNB2, PUM1, YIPF3, FDXR, SEC24B,
BAG6, AGBL5, YTHDC1, FMR1, PIK3C2B, UBQLN2, TMUB2, PRSS23, ZNF292, BPTF, SLC2A10, HDAC5, BNIP3L, RGL2, BSDC1, INPPL1, ZNF446, MYL6B, MTCH1, SIK2, SYNRG, YPEL5, SLC5A3, CDK19, OSBPL9,
SMARCC2, MBD5, ARID4B, RETREG2, DOCK1, VPS35L, CDKN1B, VPS11, LMBRD1, MXD4, SPAG7, PSG5, MED23, ZNF638, MINDY1, CEP162, WDTC1, ERCC3, SNX6, FRYL, HMG20B, TMEM94, LITAF, CDC25B, MARK4,
GRAMD1C, TCTN1, COPG1, ATG9A, ERCC5, EP300, ASB8, NLRX1, TERF2IP, TRIP12, WIPF2, ASPM, SLC35E2B, FAM53C, PERP, CYTH2, NUMA1, PTOV1, GPC1, KLHDC2, RABEP2, GABARAPL1, HSPB1, MAGEA10, SCPEP1,
SERINC1, WDR26, RAB11FIP2, CCNG2, HDLBP, DNAJB4, IGF1R, NDRG1, ABCB6, AP1G1, DENND4C, SCAF11, KIZ, LMBR1L, MINPP1, ARFIP2, EAPP, TIAM1, ZNF212, SKIC2, FAM193A, C2CD3, ATG14, MNX1, KDM5A,
DENND2D, IGBP1, SNW1, PI4KB, TBC1D3G, FIG4, SMIM29, GIGYF2, SATB1, COL2A1, CHD4, ITM2C, KDM3B, CENPE, MYO6, ITPRID2, GAA, RETREG3, H2BC21, KLHDC10, ROCK1, NUP133, UBE4B, CNNM2, WHRN,
ATG2B, PINK1, KCNK1, AFTPH, TRIM62, NCALD, IGSF3, KIF3B, DHX40, KLK1, DCTN1, CTSV, KDM4A, CLTC, SIM1, PSG3, RB1CC1, OSBPL2, SAP130, NUPR1, GALNS, CASK, PBXIP1, DHRS3, TMBIM6,
TP53BP1, RBM23, OS9, BMX, TCIRG1, DAG1, SYNPO, RFNG, FRMD4A, PRAF2, TWSG1, ADGRG6, ATP9A, DHX8, MMAB, USP48, MATN2, UBR2, ELF4, WIPF1, TMEM131, SPG11, SF3B2, HSPA2, PCM1,
UBE2Q1, TRANK1, C2CD2, UCP2, NADSYN1, SASH1, RNF103, COPB1, FXR1, GSDMB, BLOC1S1, PHF3, GBP2, SAP30L, USP11, BCORL1, RBM22, IL17RA, TCF15, CNPY3, TGFBR3, BRD8, MBNL2, PBLD, JAM3,
CHD9NB, PNISR, MARF1, SDC3, MEGF8, PPFIBP2, GAK, PABPC3, EIF3L, LETMD1, SLC27A3, ARID4A, GDPD5, MAP2K5, FBRS, SETD1A, OGA, RCN1, LY6E, OXTR, RAP1GAP, CALCOCO2, USP47, APOD, OPRPN,
PTGS1, RSF1, WBP1L, IP6K1, LAMTOR3, VWA5A, TCF25, NOP53, NFKBIL1, IST1, CEP57, DOK2, DAAM1, GPR153, ELSPBP1, DYNC2LI1, KATNIP, MYLK, ZMIZ1, TAB2, HHAT, ERMAP, CLK3, PAF1, CSPG4,
MAP7, SLC67A1, PLEKHG6, MMRN2, RPS27L, FBLN2, SLC2A1, H2BC12, CSNK2B, SEMA5A, CNNM4, ATP6V1H, TMEM212, DAB2, CYFIP2, LRPAP1, H3-3A, HSPB8, DNAI4, HOXC4, GPBP1L1, BDKRB2, ATG13, RLF, ABCB7,
PXDC1, IL10RB, EFHC1, ADAR, SLC29A3, HECTD4, SYNM, TRIM38, DYNC2H1, AAMP, ZC2HC1C, ITIH5, LRRC1, PAMR1, TSC2, GNS, CACFD1, TBC1D19, PLEKHM2, BLVRA, RFX7, RANBP10, PHF8, UBXN7, IFT46,
SACM1L, ITGB3, HGSNAT, GATA2, ART4, SLC16A4, CNOT8, WIPI2, RNF111, LRRC19, C1QL1, HDAC1, SECISBP2L, HERC2, TAX1BP1, HEXIM1, ZNF16, PTPN7, WDR33, CTAG2, TEAD3, TRIM33, FABP2, GSE1, RALGDS,
PDK2, BTN2A2, FAXDC2, ADGRD2, ZNF362, NCOR1, PIGG, MICALL2, TBC1D2B, ZNRF2, IBSP, STXBP2, MRTFB, PIGQ, ACTL8, DNAL4, FUZ, RAB5B, LAPTM4A, CASP9, STIM1, DKK3, NEK7, PSG6, GABARAPL2,
SMPD3, CHD8, NCSTN, PHKG2, CALHM2, HBP1, CYB5R3, DMXL1, ZMAT3, MAPKBP1, ANKS1A, ZDHHC7, HOXC6, TRIM8, APPL2, CAMLG, PRR11, LAMP2, ZNF500, DST, TBC1D15, STUM, HSPA4L, RAB13, SFXN3,
HSD3B1, SPSB3, KDM2A, RAB3GAP1, CLDN8, RPS6KA5, GSTZ1, TSG101, OPTN, DOP1A, PPIG, HMX1, SLC44A1, SOD3, HOXA3, SP140L, STAG2, KDM6B, MKRN1, UBE2C, VPS13D, KIDINS220, REPS1, TENT2, MADD,
MYL6, DAZAP2, ITM2B, ATOSB, BRWD1, MAGED2, ATAD2B, PSG4, CYP39A1, ZFHX3, ZKSCAN4, NGFR, EFEMP2, BECN1, ARHGEF17, PPP1R13B, PPP1R11, DRC3, SLC49A3, RBBP6, DVL3, CTDSP1, IP6K2, STX5, CCDC71,
THNSL2, KCNH2, TRPV5, TNFRSF10C, MLLT3, CHST1, PMP22, SLC35A1, EDEM1, PPT2, ZNF12, PLA2G4C, ARID5B, DYRK1B, LDAF1, LONP2, PLCD1, GBA1, KCNJ2, ARHGEF5, ZNF646, RNF40, COL9A2, PABPC1, PRSS8,
WDR44, SLC22A1, RHBDF1, OSER1, TNRC6B, ZFTRAF1, GATA3, APH1B, KCNN4, CTF1, PSG9, KMT2A, NCAPD2, DDR1, SULT1A2, TRAFD1, DYNLRB1, LGALS7B, MBTPS1, CREG1, DTX4, GNL1, PTEN, WDFY3, UBN1,
SHC2, BTN2A1, MCCC1, HSPA6, ERBB2, UBXN1, FAM114A1, ATP6V1E1, CDC50A, BBX, XRCC1, NYNRIN, AFF1, BAZ2A, CNOT1, CUL7, UBE2H, RNF11, TSC1, CTSF, PNPLA2, GOLPH3L, WLS, FAM117A, ADGRG1,
CCNG1, CREBBP, RRAGC, CEP70, TOB1, TSPY2, ATF7IP2, PTTG1IP, SERINC3, SIRT2, ARAP1, B3GNT3, EEIG1, DNASE1L3, HSD17B14, CANT1, PIP5K1C, EPPIN, DDB1, TTC38, TRAM2, LNX1, CLCN3, TRIM11, HECTD3,
PGCKA1, CHP2, MAP3K11, BRD2, H2AC6, ERO1B, TSKU, ARHGEF12, HOXC11, ZNF227, IFT20, GPR143, RBM5, APOL2, PPP1R9A, GPRC5C, HCFC1R1, NSD3, GTF3C3, NFE2L1, IRF6, P4HA1, MYO5A, CSTPP1, NCOA1,
PAFAH2, PLA1A, MACO1, RAB26, BPNT1, ZC3H11B, GNE, CCDC92, SLC39A6, KIAA0513, ATRX, CDK13, USP24, ARID5A, ZNF451, SNRNP200, PHTF1, ACAD10, KIF2C, INHA, AGO4, SLC1A6, KCNK10, POF1B, ATP6V1A,
TPBG, BEST1, MOCS1, HERPUD1, DENND2A, KDM5B, ABTB2, ZNF345, DNASE2, TMEM106C, PHF1, EXPH5, DCAF6, RIPK4, ANKZF1, RBM41, ARHGAP5, MANBA, PGAP6, EML1, KLHL24, PCBP2, SDCBP, IGFALS, HS1BP3,
VIPAS39, ARVCF, CTR9, ATP8B1, NCOA2, NFRKB, PHLDA3, KIR3DL3, TPP2, PGPEP1, DDX42, HTR6, ZNF862, COPB2, NPC1, SCYL2, CUL4B, ADCY6, SLC3A1, TRIM68, ATP6V0D1, ZFYVE26, CCL22, DOCK3, ARFGEF1,
CLU, UBA52, HCAR3, FAM13A, VPS41, GRIA1, AKAP9, STAT2, ING4, MAP3K12, COL4A4, STX12, TNKS2, PRAME, FKBP9, RUFY1, GDPD3, SLC50A1, FAM168B, COL21A1, SLC22A5, ADAM10, INSL5, HECA, INPP5K,
PSG7, EFNA1, PRR13, SRD5A2, EMP2, TMEM127, PPP1R12A, MMADHC, INPP5B, MIA, ARID3A, MMP3, APOL1, DELE1, LRRC49, UPK3B, HEXA, ESYT1, RNASE1, KIFAP3, WDR13, MFGE8, LYPD3, DAPK2, SLC9B2,
LAMP1, RMC1, SPINT1, WDR7, CEL, ZNF33B, ZFTA, MOSPD1, HAUS2, KANSL1L, CNPY4, CRYAB, LY75-CD302, ALOX15, MKNK2, CDKN2D, LMAN2L, USP33, CCS, GMCL1, HSP90B1, ZNF175, DDOST, CTC1, ELOF1,
EFNB3, TCIM, CLSTN1, PRRC2C, ABCC5, YY1AP1, FXYD3, RING1, TFAP2A, KAT6A, KEL, AOC1, DLX4, CCL21, SART1, HIVEP2, LMF2, TUFT1, SECTM1, ZC3H7A, DEGS1, ZNF711, ANKRD11, SNX1, TULP4,
WIPI1, COL15A1, GM2A, TBC1D8, SSR4, SNX27, ZNF165, CD2BP2, SHROOM2, SSH3, CNOT2, AVPI1, YPEL1, CYB5R2, IKZF2, GLG1, IFT70A, CYP2C19, CPQ, SYNC, MXI1, APOL3, LOC128125814, DLG5, ROM1,
ZNF75D, WASHC5, ITGAV, DDR2, ALPK1, RAPGEF2, HBB, CHD3, MCOLN3, NEMP1, ARMC7, SUN2, SCCPDH, SHTN1, AUTS2, RAB11FIP3, GRINA, BUB1B-PAK6, ARL6IP5, CELSR2, ZNF219, PI4KA, YIPF6, GTF2I, INHBC,
OFD1, HMGN3, SETDB1, PLD2, CROT, AQP8, ITGA10, ELAPOR1, PIWIL1, PAK4, RNASEL, STX4, TAPBP, GALNT12, DNAI1, NINL, GNB5, COPZ2, MEIS1, SDK2, DDHD2, ACSF2, GPATCH2L, MOSPD2, LAMA5,
DRD1, CSF1R, ABCA5, CYLD, RBM10, LARP6, PGAP3, EGFL8, EIF2AK1, AMOT, LALBA, NDE1, MORF4L1, CAB39L, OVOL2, SPATA20, STAU1, POGZ, TBC1D10C, PIK3C2A, TMEM45A, MYO7A, H1-2, RIPPLY3, KLHL25,
CHGA, ARMCX3, UGT2B15, UFL1, HOXC10, ACKR3, ADAM7, QARS1, PROZ, PLXNB3, CARMIL1, TMEM87A, GRHL2, BTNL8, EGF, CDKL3, PLXND1, TNKS, GUCA2A, BBC3, ISYNA1, AHNAK2, MTUS1, GRIN2C, SMUG1,
MARCHF8, NIPBL, EFNB1, DENND1B, ADCY9, PLPP1, SP100, SIPA1L1, GPR107, B3GALT4, DPF2, GRAMD2B, UNC50, FLRT3, JHY, USP8, WFDC1, RPRD2, N4BP2L1, F11R, TMEM184C, CEP112, DNAJB1, FABP3, MGRN1,
ABCG1, IFT38, CAPN5, TBC1D22A, ARPC2, HSPB3, VPS9D1, PGAP1, NPHS1, PRKCD, PLEKHS1, UNC45A, BAD, SETD2, TMEM8B, UST, CRIM1, DNAJC4, PRKD2, KLHL27, OGDHL, GPR6, H2AC7, CBFA2T2, YLPM1

Decreased expression (1000):
MYC, TMEM109, CYCS, CDC45, PCNA, POLE2, TSEN2, CCDC86, RUVBL1, CDK4, ACOT9, FABP5, RPIA, MYBL2, MRTO4, PUS1, MCM3, C1QBP, PSMG1, CD320, BYSL, TUBA4A, PAFAH1B3, ADRB2, INPP4B,
NXT1, NOP16, EBNA1BP2, POLR1G, FAM216A, TRAP1, SLC35F2, PDSS1, NME1, DUSP4, ABCE1, PUS7, ELOVL6, PPRC1, TIPIN, OAT, NT5DC2, ENOPH1, NOLC1, MRPL12, PFAS, UCHL5, ICAM3, TIMM9, PPARG,
CDC6, G3BP1, BCS1L, MRPL3, RRS1, SLC25A32, RXYLT1, NPM3, MSN, ENTR1, EZH2, CISD1, TIMM23, FXN, RPP40, DCK, GLRX2, SRMS, EEF1E1, PSME3, NAT10, DNTTIP2, PRMT5, MT1X, PFN1,
WDR43, IER3, FOSL1, RRP9, PREB, MAK16, AIMP2, GINS2, TIMM44, BRIX1, NHP2, LSM6, PYGL, SDHAF3, POLE3, RABEPK, GRPEL1, CBR1, NOC3L, SIGMAR1, ACOD1, PRMT3, MRPS16, PAK1IP1, EXOSC8,
KRT14, WDR77, METTL1, WDR12, GART, ISOC1, DUSP6, FTSJ1, PRMT1, GCSH, HAUS7, NAMPT, ETV4, NUP93, FAH, MRPS17, WDR74, TRIP13, TMEM126B, CLPP, AGMAT, PWP2, ATP5MC1, DSN1, IPO4,
PRPF4, MRPL4, POP5, RFC4, HNRNPAB, MRPS2, POLR2I, UBIAD1, SMYD2, SLC5A6, FASTKD3, RIOX2, SPPL2A, IFRD2, CDCA4, OGFOD1, RRP1B, NLE1, TFB2M, NFKBIA, NDUFAF1, GNL3, EXOSC5, TRMT61B, TMEM147,
GINS1, NIP7, ATAD3A, DKC1, NCLN, PCCB, TAF9, TTC4, AK6, LRRC20, SH3D19, NOP56, CCND3, GOLT1B, RFC3, MCM10, NDUFB6, GTF3A, DNM1, NPR2, HSD17B10, EIF2B3, PUM3, EREG, PAM16,
XPO4, POLR3K, DCTPP1, AMDHD2, SLC37A4, NOP2, RFC2, RRP15, POLG2, DBF4, ZNF593, DPH2, CLN6, UPP1, SRRD, GFOD1, PARP2, ZDHHC6, NFIL3, IL4R, MCM6, PGAM4, ELAC2, MTFR1, RSU1,
UBE2N, COASY, MECR, CTPS1, MAD2L1, PFDN2, MRPL16, URB2, CUTC, PALS2, GMPPB, GLRX, SPOUT1, GADD45GIP1, FEN1, DHODH, HEMK2, CENPX, LSM7, ACTL6A, AARSD1, EIF5, EIF2S1, AK8, SURF2,
PPY, DDIT4, POGK, TMEM160, CILP, PMS1, IMP4, DSCC1, NOL11, HEATR3, PDF, NAE1, NDUFAF4, TIMM8A, IARS1, MTHFD1, SQOR, TWNK, DUS4L, TIPARP, TBCCD1, ASNS, MCUR1, NSMCE4A, DPM2,
DCTD, AK4, LYRM4, MRGBP, TUBG1, AURKB, PPA1, UNG, MRPL15, SERPINB1, BOP1, CFAP298, MTERF3, APOO, GTF2A2, NTAQ1, HMGA2, NARS2, MPHOSPH6, TFB1M, CCT5, ADSL, GPN3, HMOX2, PYCR1,
GTPBP3, ALG5, RMI1, TTI1, FARSA, TOMM40, HDHD5, SSR3, OXSM, MRPS7, LBHD1, PNO1, SEH1L, GINS4, LRFN4, SRPRB, DNMT1, MRPL39, PYCR3, GEMIN4, NELFCD, MRPL42, PSRC1, RAB5IF, TIMM10,
POLR2K, GMFB, ALG6, POLR3G, SPRY4, OIP5, DIMT1, CETN3, PCDHB11, MRPL58, PDCD5, PA2G4, PSMA3, COQ3, ASB13, BCCIP, PRPF19, NOC4L, UCK2, MIS18A, KIFBP, SRSF2, ERCC2, KLF2, FJX1,
KRT81, LOC128966622, ADISSP, CIAPIN1, DNAJC9, SLC25A13, ZNF274, WDR3, CEBPD, SLC43A1, QTRT1, PAICS, TRA2B, ACTR5, EIF4E, SUV39H1, PPIF, WDR18, GAR1, SRSF7, PSMC3IP, COA7, MRPS35, POP7, ENDOG,
NLRP2B, SYPL1, CEP83, MRPL46, DAZAP1, GSAP, UBE2G2, TARBP1, UAP1, MRPL35, ITGB5, NDC1, SNRPF, SLC2A6, RFC5, SDHB, TK1, DENR, CORO1A, HEATR1, NUFIP1, CKLF-CMTM1, EMC6, NOC2L, OXLD1,
DTYMK, MCM5, SLC27A5, HMGCS1, VSNL1, PRR7, GATC, LOC124905557, LIPG, TLR2, EXOSC2, TXNDC9, COTL1, DNA2, RPP25, IGF1, MSTO1, TCFL5, ARHGDIA, EMP1, GFPT2, RUVBL2, VRK1, GTF2H4, RRP7A,
USP1, DDX39A, NIT2, AKAP12, RSAD1, SMYD5, RPA3, UTP6, MTCH2, ANXA7, PGRMC1, MAPKAPK3, ETV1, DUS1L, TMX2, UBA5, TIMM8B, ZBTB35, POLA2, CASP3, RWDD2B, TMEM267, FPGS, CAPN2, MTRR,
ABCF2, GPD1L, COA4, SELENOT, MRPS31, POLR2D, ITGA6, WDR4, PAXIP1, KRT6B, CALB2, WSB2, DDX10, CCDC59, LYRM1, TRAPPC4, MRPS27, RNF126, POLR1D, STOML2, SSBP1, SNRPD2, UBA2, CHMP4B, PALB2,
WASF3, PYDC1, MAPKAP1, MCMBP, RAP1GDS1, RNASEH2A, TRIM27, ZBTB24, CYTH1, PHB1, AGPAT5, TSC22D3, PHLDA2, LRRC59, SCML2, YRDC, SNRNP25, MCM4, TIMM17A, CSE1L, LSM4, ASL, DHFR, KYAT1, DDX28,
RPUSD2, SUMF2, GTF2E2, NUDT15, UMPS, TNFRSF12A, TM4SF1, PDCD11, EMG1, MAT2A, ANP32E, PDXK, POLRMT, PTCD2, NOAZFP, LOC124907782, PLEKHJ1, SCARB1, STAC, SS18L2, TMEM38B, RIOX1, LRP8, OGFRL1, ARHGDIB,
MCUB, SETMAR, UBE2V2, SNRPB, PNPO, DNPH1, GEMIN6, LINC02762, ITGAE, GET3, TAF1A, EMC8, STK25, ANAPC1, DFFB, SYNCRIP, PPCDC, CDC25A, YARS1, PLGRKT, RBFA, DCAF17, ERH, CSTA, FAAP100,
THUMPD2, TEFM, TRIB3, TSR1, PITPNC1, PTCD3, REXO2, AK2, TMX1, SRSF3, CEP170, SLIRP, ZNF587B, IRAK1, CDK5R1, PRDX4, ARL4A, NUP62, PARP1, CYREN, ALDH1B1, SLC25A11, CENPU, ANXA3, TEAD4,
MYCBP, GPS1, NAA15, SLCO1B3, SLC25A10, EEF2KMT, GALP, MSMO1, IMPDH1, RNPS1, PCYT2, POLR1E, NOL8, PES1, PSTPIP2, MDN1, PRPF31, YWHAH, ETV5, VCAN, GRWD1, BACE2, FLAD1, URB1, ATP1A3,
COMMD10, NUP107, SAE1, DNM1L, VBP1, AARS1, RPS5, PTPN12, DDX11, RPL35, RCL1, PAGR1, GTPBP4, FERMT1, RAN, SMYD3, MTPAP, PSMB3, ZFP36, NUP205, CGRRF1, ADO, DRAP1, TOR3A, LIF,
MAPKAPK5, PRSS2, ARPC5, ITPA, MCL1, MRPL17, NUP37, MTHFD2L, SINHCAF, SPRY2, STOML1, UQCRFS1, PHC2, GSTO1, UTP18, POLR1F, WDHD1, CNIH1, GADD45B, NELFB, PAQR4, ZNF23, GEMIN2, HGH1, ISOC2,
MAPK9, BCAP29, GSPT1, TRMU, GYG1, ZNF22, INTS13, GLRX3, CNN2, TMEM33, DNAJC15, PSMD14, TIMM13, CNBP, POLA1, PDCD2, MRM3, COQ2, TOMM6, DBR1, HLF, TUBA3E, ACYP1, GOT2, TARS1,
TFRC, SLC25A15, MCM7, PLSCR1, TMA16, THOC7, BZW1, RPRD1A, DTL, TMEM208, TACO1, PGC, DACT1, DONSON, ZNF146, GMDS, S100A8, ZWILCH, NOP14, GGH, TTC27, FCN1, EIF3J, COG2, MRS2,
SMN2, PUF60, MOK, SCML1, RHBDF2, ZBTB18, CEBPG, VARS1, MAGOHB, KANK1, ENC1, PRR16, PRPF38B, MRPS15, U2SURP, NDUFS6, GUF1, NAV3, YIF1A, STEAP1, AVEN, ARIH2, POLD1, SPHK1, GCHFR,
STMN1, TICAM1, UBE2D1, SOCS2, FARS2, LBR, NUP85, RFTN1, FKBP5, SLC39A4, ALG3, BAG2, POLR3E, NEDD4, INSIG1, E2F5, NOP10, GCDH, DDX19A, DVL1, CENPM, SLC35H1, IFI30, GNPDA1, SLC39A14,
HSPBP1, EIPR1, CCNB1, EDEM3, DDX56, MRPS34, HOPX, QTRT2, MCAT, ADGRE1, DHX35, MRPL34, HACD1, PIK3R1, RBL1, MT2A, BLMH, ASDURF, CMC2, PRKAA1, BSPRY, MRPL23, COL4A1, NOL7, METRN,
RNASEH1, ERCC8, GFUS, TCEAL4, DDX18, MYBBP1A, DLAT, SNRPA1, CSTF1, ZBTB25, ACP6, SLCO4A1, ERCC6L, POLR2H, PSMA4, JMJD4, SFRP4, SLC52A2, TFDP1, STX10, MLXIPL, DNAJA3, EIF4EBP1, ATP5F1D, LCMT2,
UCHL3, PRPS1L1, FHIT, MIIP, CLUH, DDX46, HSPBAP1, SLC20A1, SNRPG, CHAF1B, NAA10, IMPA1, ELAVL1, NDFIP1, AUNIP, RIDA, RNASE7, KPNA3, MKKS, LSM2, ZNF783, HPCAL1, ITIH2, MOGAT2, CYP2R1,
TPK1, PMPCA, MTG1, TMEM161A, IER2, NEK3, VASP, NDUFAF3, CAPN15, SMARCA4, TMEM14B, INTS12, QDPR, USP39, MED21, ICE1, CERS1, MSH2, TRIB1, POLR2L, ARMC1, MRPS10, RFK, MCTS1, ANTKMT,
NUP155, METTL2A, LYPLA1, UROS, NME6, ILF2, LRRC40, THAP11, ASB6, TOE1, TRMT2A, HDAC2, STN1, LDLR, PPP1R14B, CSTF3, HSPA14, NEK4, NUDT1, TFAM, PSMD12, DUS2, CAAP1, MARS1, DESI2,
COA3, NCBP2, CEP15, SUB1, NOL3, MNAT1, HSD17B12, OSGEPL1, WTAP, IL2RA, CD79B, XPOT, CYP27B1, GPN1, CDC20, ATP13A2, POLR2E, TIMCC, MED27, FAN1, PRR15L, IDH3A, LIPT1, DUT, HLA-DRB4,
COLGALT1, LAS1L, ILF3, ERAL1, FBL, GLMN, TRMT11, DDX51, SRFBP1, NAT9, EGR1, ACTR3B, LSM5, AKAP1, NUS1, ZNHIT2, TCL1A, CASP8, ARPC5L, CCND1, SLC35C1, LTF, DUSP28, THOP1, RAB31,
SNX16, SIVA1, ZNF551, ECM2, DUSP7, PRR3, TRIP10, UBE2M, ID1, HSD17B8, IFITM3, RAB27A, EIF6, SMURF2, APEX1, UBA3, PVR, TMEM177, KCNE4, TMEM50B, PPP1R8, CCT6A, MRPS22, RPS6KA4, NFX1,
ABCB8, CHEK1, BMAL2, FKBP1A, UBE2S, APEH, AEN, ABT1, MED22, CTNNB1, MYO19, COMMD8, SKIC8, SRP9, METTL8, HSPA13, SLC1A3, TXNL4A, MTAP, ISG20L2, PIP4K2B, AP1S1, SRSF6, NDUFA7, MEMO1,
SSNA1, MEX3D, SLC6A15, CHSY1, PAQR6, DMAP1, UBE2NL, ACOT7, IL1A, TEX30, NDUFS7, LIAS, DNAAF2, ACTN1, C1GALT1, PSMD13, RPH3A, TUBB4B, GNA12, EPHA2, GCH1, SLC25A2, HNRNPM, AFG3L2, CCNE2,
NINJ2, ACY1, UBE2E3, SACS, ORC6, FKBP14, CORO2B, CDC42EP1, TMEM204, COQ4, ZFP36L2, ZBTB16, AHSG, AGK, CDH18, PUS7L, APRT, RPS6KB2, NQO2, PSMC6, IPO7, IGFLR1, ZWINT, CHRNA5, ZNF787
